Organism: Mus musculus
Source: Enrichr library RNAseq Automatic GEO Signatures Mouse
Set type: genes differentially expressed between conditions of a GEO RNA-seq study

Up-regulated or higher (250):
Rimbp3, Acsbg2, Rnf133, Ldhc, Cd55b, Actrt2, Fam50b, Spata19, Ttll6, Fundc2b, Trim80, Gstt4, Elfn2, Ppp1r2-ps6, Ankar, Nup50l, Ccdc185, Cfap70, Pabpc6, Mroh8, Cylc2, Cypt1, Fhad1, Actl9, Mael,
Catsperb, 4933402J07Rik, Abca17, Spata33, Nxf3, Garin1b, Tuba3a, BC051142, Ptpn20, Ccdc150, Ubqln3, Gm6760, Gm10220, Deup1, Acte1, H2AFB1, Ppp1r42, Spz1, Spata31e5, Oxct2b, Ctxnd2, Tnp1, Iqcf4, Hmgb4, Mdh1b,
Efcab6, Kctd19, Ccna1, Retnla, Prss40, Asb17, Qrich2, Klhl10, Cst12, Ankmy1, Cpt1b, Potefam1, Tdrd1, Ccdc7b, Erich3, Spatc1, Lrriq4, Slc27a5, 1700018F24Rik, Tmco2, Eya4, Tsks, Dnai3, Spmip9, Pfn4,
Spata18, Nudt16l2, Elovl2, Cby2, Ttc39d, Tcp11, Tekt1, Tmem202, Rfx4, Dbil5, Hsfy2, Gm9758, Trim42, Smc1b, Smad9, Cfap276, Cdrt4, Gm11780, Tex35, Dnah6, Dnah7c, Cfap206, Fam227b, Prss59, Rbm44,
Gm14147, Garin3, Actl11, Garin2, Tcp10c, 1700034E13Rik, Galntl5, Ptprq, Adam6a, Toporsl, Smim24, Adam5, Ccdc180, Izumo2, Sec14l4, Rsph10b, D1Pas1, Ropn1l, Morn5, Prm1, Ankrd48, Ccdc179, Tdrd6, Morc2b, Pmfbp1,
Gtsf1l, Gm14151, Tex44, RP23-202K1.1, Hecw1, Gk2, Dyrk4, Fam178b, Ybx2, Ttc6, Clec2m, Cfap65, BB014433, Pdha2, 4930578I06Rik, Dnai1, 4921528I07Rik, Cylc1, Spa17, Bhlhe41, Spmip2, Cldnd2, Tex56, 1700019M22Rik, Tmem247,
Zmynd10, Drc7, Akap3, Mbd3l1, Vwa3b, Spmip6, Znrf4, Gm21103, Adam1b, 4921509C19Rik, Cmtm2a, Prss37, Lrrc37a, Pabpc2, Hspb9, 1700003E16Rik, Fam170b, Slco6d1, Rimklb, Ak8, Abcc12, Nlrp14, Cntnap5b, Spem2, Spam1,
AF366264, Lrrc27, Scp2d1, Abca16, Spata31e2, Fabp9, Dynlt5, Ttc21a, Ankrd60, Adam6b, Adam18, Spmap2l, Lrrc46, Catspere2, Ms4a14, Meioc, Iqcf3, Capza3, BC051628, Spag6l, Piwil1, Nt5c1b, Garin1a, Tmigd3, Slc9c1,
Rpl10l, Mlc1, Fhl4, Gtsf1, Slc2a5, Dnah7a, Tnp2, Or10v5, H1f9, Magec2, Podn, Ppp3r2, Ccdc13, H2al1a, Catspere1, Gm136, Lrrc37, Ccdc110, Tssk3, Ankrd68, 4933409G03Rik, 1700009N14Rik, Zbbx, Atp1a4, Lrrc9,
Hormad1, Cst8, Gdpd4, Sun3, Ttll13, Plcz1, Dnaaf1, Slc47a2, Xrra1, Tcap, 1700001J11Rik, Garin5a, 4933411K16Rik, 1700006A11Rik, Adam3, Papolb, Wdr64, Gm5142, Dnah8, Tesmin, Kcnj9, Gm17611, Cage1, Tssk2, Cpa5

Down-regulated or lower (250):
1700123O20Rik A830005F24Rik Actg1 Adamts9 Adat3 Ahsa1 Akr1c14 Ampd3 Api5 Aqp5 Arcn1 Arf6 Arsi Atg9b Atp1a1 Atp5pb Batf BC031181 Bcat1 Bcl10 Bcl7c Bst2 Bub3 Bud23 Bzw1
Ca13 Cacybp Capza1 Capza1-ps1 Casp8ap2 Ccdc25 Ccdc43 Ccnc Cct3 Cct8 Cdc42 Cdca4 Cenpt Cggbp1 Chchd2 Chmp4b Chordc1 Ciao2b Col5a1 Col6a4 Cops4 Cse1l Ctbp1 Ctr9 D8Ertd738e
Dnaja2 Dync1li1 Dynll1 Eif1a Eif2s1 Eif4a-ps4 Eif6 Emc6 Fam110c Far1 Fbxo22 Fcf1 Fcgr1 Fkbp1a Fkbp4 Fkbp5 Fut1 Fyb2 Gapdh Gch1 Gclc Glipr1 Gm10076 Gm13736 Gm14494
Gm15459 Gnai2 Gnai3 Gng5 Golt1b Gpaa1 Gpx1 Grpel1 Gskip Gvin1 Gvin2 H2-K1 Hat1 Hnrnph2 Hras Hsp90aa1 Hsp90b1 Hspa1b Hspa5 Hspa8 Hspd1 Hspe1 Hsph1 Hyal2 Iba57
Ier3ip1 Ifi35 Impa1 Ipo7 Kbtbd8 Kcnk5 Kctd10 Kctd5 Khdc3 Klf4 Kpna2 Kpna3 Dld Lgals9 Litaf Lsm2 Ltbr Ly6a Lysmd3 Manf Med11 Med6 Mis12 Mmgt1 Mob1a
Morf4l2 Mpzl3 Mrpl32 Mrpl46 Mrpl50 Mrpl53 Mtmr4 Myd88 Nadk Nfkbia Ngfr Nherf1 Nipa2 Myc Nop16 Nrarp Nras Nup62 Nus1 Ogfr Olfml3 Opa3 Otud6b P4ha1 Pbdc1
Pcna Pdia6 Pfn1 Pgm1 Phf5a Phlda1 Plaur Pole4 Polr1c Polr1d Polr1h Ppp2ca Ppp2cb Ppp4c Prps1 Prps1l3 Psma2 Psmb8 Psmc6 Psmd6 Ptbp1 Ptges3 Puf60 Rab11a Rab27a
Rab35 Rab6a Ralb Raly Ran Rars1 Rbbp8 Rbis Rbm10 Rbmxl1 Rcl1 Rex1bd Rnf6 Rpl10a Rpl7l1 Rrp7a Sar1a Sarnp Scand1 Selenot Sf3b6 Sgms2 Skic8 Slc25a5 Slc35e1
Slfn1 Slfn2 Snrnp40 Snrpb Snrpc Snu13 Snx5 Sptlc2 Srgn Srsf10 Srsf3 St13 Sting1 Stip1 Timm10 Tmem11 Tmem132a Tmem183a Tmem229b Tmem39a Tor2a Tra2b Trak2 Trappc13 Trappc4
Trir Trpv2 Tuba1c Tuba4a Tubb2a Twf1 Txlna Txnl4a Txnrd1 Uap1 Uba3 Uba6 Ube2s Ube2z Ubfd1 Ugp2 Umps Upp1 Vasp Vmp1 Vti1b Xbp1 Ywhaq Zc3h15 Zdhhc13

Set: Super Estrogen-Dependent Insulin-Like Igf1 GSE125972 1
Study: GSE125972
